Ebs Hwdr5Irescue Wdr5 T12H GSE116155 1
Mus musculus, Enrichr library RNAseq Automatic GEO Signatures Mouse

Study: GSE116155
Set type: genes differentially expressed between conditions of a GEO RNA-seq study

Up-regulated or higher (250):
Abcb1b, Abhd4, Abhd5, Acot9, Adam19, Adora1, Ahnak, Akap1, Aldh4a1, Alg13, Ankrd33b, Anxa2, Apaf1, Aprt, Aqp8, Arap2, Arhgap10, Arhgap23, Arl8a, Asah1, Ass1, Atp1b1, Atp5f1b, Btg2, Ca2,
Cad, Cald1, Calr, Capg, Capn6, Cbx7, Ccn2, Cd63, Cd9, Cdh1, Cdkn1a, Cemip, Cep170b, Cited1, Cldn6, Cln8, Cndp2, Col4a1, Col4a2, Colgalt1, Cox4i1, Cpt1a, Creb3l2, Crip2, Csrp1,
Ctsa, Ctsb, Ctsd, Ctsl, Cyp26a1, Dab2, Def6, Dnajb1, Dnmt3b, Dsp, Dst, Dstn, Dusp9, Echdc2, Eeig1, Enpep, Entrep1, Epas1, Epcam, Eps8l2, Esrp1, Esyt1, Etv5, F11r, F3,
Fabp3, Fat1, Fbxw9, Fgfbp1, Flnb, Flnc, Flt1, Folr1, Ftl1-ps1, Gab1, Gata4, Gata6, Gdpd5, Get3, Glipr2, Glud1, GM9864, Gpx1, Gpx3, Gsn, Gtse1, Hkdc1, Hmox1, Hs3st1, Hsp90aa1,
Hspb1, Hspb8, Hspg2, Htra1, Ifi30, Ifitm3, Iqgap1, Itm2b, Jade1, Jup, Kcnk1, Klf4, Klf6, Klf9, Klhl26, Krt18, Krt19, Krt8, Lama1, Lama5, Lamb1, Lamc1, Lamc2, Lamp1, Lasp1,
Ldlrap1, Lhfpl2, Lrpap1, Lsr, Magec2, Mapkapk3, MARC2, Mcam, Mdm2, Mmp15, mt-Co3, Mt1, Psap, Mthfd1, Mtus1, Mxd4, Myh9, Myl6, Myof, N4bp1, Nav2, Ndrg1, Nfxl1, Nherf1, Niban2,
Nid1, Nid2, Nip7, Nme2, Nomo1, Nopchap1, Nr3c1, Nrp1, Nrp2, Otud4, P4ha2, P4hb, Parvb, Pcdh1, Pdcd6ip, Pdgfra, Pdlim1, Pdpn, Peg10, Peg3, Pepf, Perp, Phlda3, Piezo1, Pim2,
Pitpnm2, Pkp2, Plat, Pld3, Plec, Plk2, Plpbp, Pltp, Plxna1, Pm20d1, Pmm1, Pou5f1, Pros1, Prps2, Prrg4, Pth1r, Ptk7, Ptp4a3, Ptpn14, Ptpn3, Rab11fip5, Rab15, Rab3gap1, Rab3il1, Rarg,
Rbbp7, Rbpms, Retreg1, Rhox5, Rhpn2, Ripk4, Rps27l, Rps4l, S100a10, Sat1, Sdc4, Tdh, Serinc5, Serpine2, Sesn2, Sgk1, Slc19a2, Slc27a3, Slc29a1, Slc39a4, Slc6a8, Sord, Sox17, Sparc, Spint1,
Sptan1, Sqstm1, St14, Stx3, Susd6, Tagln2, Tap1, Me1, Tex15, Tgfbr3, Tnfrsf19, Tns3, Trh, Tyro3, Utf1, Utp20, Vcan, Vim, Vnn1, Vwa5a, Wdr1, Zfp365, Zfp42, Zfp568, Zscan10

Down-regulated or lower (250):
Idh2, Zfp503, Gstm5, 9530068E07Rik, Eef1g, Wdr5, Nedd4, Plppr3, Ppp1r9a, Srcin1, Fezf1, Top2a, Ephb2, Zfyve9, Cibar1, Hap1, Usp25, Slit2, Mab21l1, Wasf3, Usp3, Tubb5, Msi1, Baz1a, Tenm4,
Sfrp2, Zfp41, Pfkfb3, Ckap5, Dclk2, Erbb2, Atxn1l, Clip3, Pde7a, Zfp334, Hk2, Lrrn1, Tet3, Bnip3, Ak4, Sox9, Fbn2, Id2, Iqcb1, Epha7, Zfp36l1, Plch1, Arhgef25, H1f0, Ttll4,
Satb1, Ttyh3, Maf, Dtx4, Myh10, Neo1, Nr2f2, Klhl23, Fzd1, Skp2, Zbtb16, Hspa4l, Cask, Plekha8, Tpi1, Vat1l, Fads1, Ncapd2, Zbtb12, Nsd2, Tmem164, Fzd3, Khdrbs3, Wnt5b, Gli3,
Igfbp5, Aldh1a3, Fzd5, Qki, Rcbtb2, Metrn, Pbx3, Lman1, Six3, Igfbp4, Chd7, Foxg1, Mapk11, Ldha, Phf6, Guf1, Nr2f1, Ly75, Mapk8ip1, Vldlr, Cdc25b, Cntfr, Rpl23, Cbx2, Cdr2l,
Lix1l, Spon1, Snn, Cracd, Baz2b, Ahcyl1, Thbs1, Fgf13, Rpl35rt, Hmga2, Sfrp1, Dock7, Igf2bp2, Ttc3, Edn1, Nrip1, B3gnt5, Gas1, Rcor2, Aldoa, Cdh6, Nuak1, Efnb3, Cdon, Macroh2a1,
Celsr2, Fam171b, Rnf144a, Nkain1, Slc25a23, Llgl1, Mylk, Septin8, Zfp422, Pax2, Rsrc1, Adgra3, Zfp629, Sall2, Dcbld2, Rps4x, Prtg, Fndc3c1, Tbc1d16, Tspan6, Ccnd2, Fignl2, Tab2, Edaradd, Tead2,
Pbx2, Tenm3, Eno3, Fam135a, Erbin, Dpysl5, Ildr2, Lsm14b, Man2a2, Acp2, Mest, Six6, Psip1, Cdh2, Ptprz1, Scube1, Lix1, Peg12, Phactr2, Pdk1, Adgrl3, Gys1, Zfhx4, Tcf12, Tgfbr1,
Sorbs2, Ccni, Stox2, Crb2, Hes1, Kif5c, Mrc2, Sox11, Shisa2, Dach1, Zfp219, Rpl31, Zfp521, Abca2, Skida1, Scube3, Fstl1, Igf2bp3, Scd1, Zfp618, Zswim5, Vezf1, Nectin3, Pfn2, Lin28b,
Fign, Nup210, Cxxc4, 2510009E07Rik, Otx2, Mettl9, Irs4, Nlgn2, Zranb3, Lhx2, Plekha1, Sox6, Tuba1b, Kdr, Abca5, Sema5a, H1f10, Pfkl, Raver2, Tcf4, Plagl1, Cntnap2, Dtna, Ezh2, Kif1a,
Arnt2, Septin3, Zfp516, Gnas, Mex3a, Scd2, Mapk12, Vegfa, Zeb2, Jam3, Ank2, Macroh2a2, Emilin2, Fsd1l, Lpar1, Rax, Anp32e, Cdh11, Zeb1, Mpdz, Ca14, Csnk1e, Cp, Eml1, Snhg11
